Set: CFTR knockdown 96h MCF7
Species: Homo sapiens
Database: Enrichr library L1000 Kinase and GPCR Perturbations
Set type: genes differentially expressed after knockdown, knockout, mutation or overexpression of the named gene
Resource: https://clue.io/

Up-regulated or higher (300):
ABHD18 ACAA1 ACE ACOXL ADAM15 ADRA2C AKAP6 AKT2 ALDOA ANKRD26 ANXA2P3 AOAH AOC4P APBA3 ARHGAP24 ARHGEF1 ATG7 ATP6V1D ATP8B3 ATP9B ATXN3L AVPR2 B3GALT5 BAGE BCO1
BTN2A2 C19orf73 C22orf46P CABP2 CACNA1H CADM1 CATR1 CCL2 CCL7 CCNA1 CDH8 CDK3 CDKL5 CDYL CEBPE CELSR1 CFAP43 CFAP68 CHM CHRNA10 CHST5 CLGN CLK2 CNOT3 CNTN5
CNTNAP1 COL18A1 COQ8B CPA1 CREBL2 CRX CRYBA1 CSF3R CTBP2 CYP4A11 CZIB DBT DDB1 DDIT4 DDR1-DT DDX3X DHRS9 DIAPH2 DISC1 DNAH9 DNAJC17 DNALI1 DRC3 DRD3 DRD4
DTX2 DTX3 EEF1B2 EGF EIF5A2 ELL ELOA2 EMX1 EPS8L1 ERAP1 ETV2 FAM149B1 FBXL15 FBXW11 FGD2 FGF18 FHIP2B FLJ11292 FLJ13224 FN3K FOLR3 FOXB1 FOXD3 FRAT2 FYB1
GART GAS6 GJA5 GLRA1 GNAZ GOLGA2P5 GPR31 GPR39 GRIA3 GRID2 GRIK4 GSC2 GUCA1A H2BC12 HCRTR1 HOXD12 HPS5 HTR4 IGF1R IKZF1 IL18BP IRF9 JAG1 JAG2 KCNH6
KCNJ2 KCNK13 KLF11 KLHL9 KNG1 KNL1 KRTAP1-3 KRTAP4-7 KRTAP9-9 LAMTOR2 LAP3 LARP1 LILRP2 LIPE LOC100130331 LOC100131298 LOC100505870 LOC1720 MAP2K7 MAP3K9 MAP4K5 MAPK9 MAPKAPK5 MAU2 MED17
MIP MLLT10 MLN MLNR MROH9 MRPL41 MSC MTMR7 MUSK MYCT1 MYL12B NAG18 NBR1 NCOR2 NEUROG3 NF1 NIN NMBR NR2E3 NTN1 ODR4 OPRD1 OR3A1 OR3A2 OR7E87P
OSGIN1 OVOL2 P2RX2 PACS1 PAFAH2 PANX1 PCDH11X PCDH17 PCDHA6 PCDHA9 PCID2 PDGFB PGPEP1 PGS1 PHF3 PIK3R2 PIWIL1 PLA2G2E PLA2R1 PODNL1 POGZ POLR1HASP POLRMT POU1F1 POU6F2
PPA1 PPIAL4A PPP1R2C PPP1R37 PPP2CB PPY2P PREX2 PRKAA2 PSG3 PSORS1C1 PURG PYCR3 QKI QPCTL RAB11FIP3 RARS2 RAX RBKS RBP4 RCVRN RFPL1 RFXANK RGS6 RIOK3 RLBP1
RPL27 RPL32 RPS2P45 RREB1 RS1 RUNX1 RUNX1T1 RXRB SCN8A SCRN3 SCRT1 SCTR SHANK1 SIGLEC1 SIRT7 SLC13A1 SLC1A6 SLC1A7 SLC22A13 SLC26A10P SLC31A2 SLC4A10 SLC4A2 SLC50A1 SLITRK3
SMPD2 SRI SSX3 STRN3 SYCP1 SYNJ2BP TAS2R14 TBX1 TECTA TEX41 THEM6 THRB THY1 TICAM1 TLR4 TMEM183A TMEM63A TNK2 TNXB TONSL TPT1 TPT1P8 TREH TREML2 TRIM46
TRPC5 TRPM1 TSGA10 TTLL12 USP49 VPS53 VWF WAC WDR62 YIPF4 YME1L1 ZBED5 ZC2HC1C ZC3H7B ZFP36 ZFR ZMAT5 ZMYM6 ZNF132 ZNF205-AS1 ZNF224 ZNF280D ZNF749 ZXDB ZZEF1

Down-regulated or lower (300):
AAGAB ABHD6 ABLIM1 ADAM20 ADAM5 ADAM7 ADAMTS6 ADAP1 ADGRE5 ADORA1 AGK ALDOC ALG8 ALX3 ANKS1B AP1B1 AP1G1 AP1S2 API5 ARFGAP1 ARMC8 ARPC5 ARPIN ARSL ATF2
ATG13 ATP6V0E2 AUNIP BBS10 BCL7B BCLAF1 BDKRB1 BIN3-IT1 BIRC5 BLCAP BZW1 C2CD5 CACNA2D1 CBL CBX5 CCKAR CD300C CDC45 CDC73 CENPA CENPO CEP162 CFD CISD1 CKAP4
CLASP1 CLASP2 CLDN4 CLIC4 CLUL1 COG4 COLEC10 COMMD9 CPNE3 CREB3L1 CYLC1 CYP2B6 CYP3A43 DDIT3 DDX46 DFFB DGCR11 DHX32 DICER1 DNAJC16 DNASE1L3 DNMT1 DPH2 DRG1 DRP2
DSCC1 E2F3 EDA2R EEF1G EHMT2 EIF5A EIPR1 EMC8 EVA1B EZH2 F2RL3 FAM50B FAM66D FERMT1 FOSL1 GALNT1 GEMIN2 GGCT GIT2 GLP1R GLRA3 GMEB2 GNPTAB GPATCH8 GPN3
GSTT4 GUCY1A1 H4C13 HDGFL3 HK3 HLCS HOMER2 HOXA11 HS3ST1 ICMT IFNG IFT22 ILK INSL3 ITCH ITGB5 ITSN2 KCNAB3 KCNH2 KDELR2 KHDC1L KIR2DS1 KLHL23 KLHL29 KRT35
KRT37 KRT38 LANCL1 LBR LMNB2 LMO1 LMTK1 LRCH4 LRRC40 LTA4H LYN MADCAM1 MAGEL2 MAML1 MAP7 MAX MC1R MCFD2 MED14 MED16 MILR1 MKRN2 MKRN3 MPL MROH7
MRPL19 MTHFD1 MXD1 MYH14 NASP NDUFA9 NDUFAF5 NECTIN1 NFS1 NKRF NME7 NNT NOX5 NRG1 NRG2 NTSR1 NUDT1 NUP85 OCRL ONECUT1 ONECUT2 OR1F2P OTUD3 PAN2 PARL
PARP1 PARP11 PAX7 PEX12 PFKFB1 PFKFB2 PIGC PMS2P3 PNMA3 POLG POLR2D POP5 PPARD PPIG PPP4R3B PPP6R1 PRDM9 PRIM2 PROX1 PRRG4 PRUNE1 PSMD11 PSMD2 PTGS2 PTP4A2
PTTG3P PURA PYHIN1 RAD51D RBM34 RFC2 RFC4 RIT2 RITA1 RNF121 RNF8 RNPS1 RPIA RPL21 RPL34 RPS10 RPS15A RPS27 RPS6KA2 RRP1B RRP8 SCN1A SCN5A SEMA5A SEMA6B
SEMA6D SENP5 SEPTIN8 SFMBT1 SHANK2 SHPK SIPA1 SKP2 SLC13A3 SLC35F2 SLC39A2 SLC5A5 SLC5A7 SMAD9 SMIM14 SMIM8 SMURF1 SORBS3 SOX1 SP4 SPDL1 SPG21 SPINT2 SPOCK2 STAG2
STAMBPL1 STMN1 SULT1E1 SUV39H1 SYNJ2 TACO1 TAF15 TBR1 TFAM TIMCC TK1 TMEM109 TMEM50A TMPO TMPRSS11D TMPRSS5 TOMM70 TPR TPX2 TRAK2 TRIAP1 TRIM3 TRIP12 TRIP4 TSLIG3A
TTC33 TTK TTTY15 TUBA1C TXK TYMS UBE2C UGGT2 USP4 USP6NL UTP20 VASH2 VHL WNT16 WNT6 ZFP37 ZNF112 ZNF142 ZNF250 ZNF318 ZNF41 ZNF586 ZNF696 ZNF813 ZPR1P1
